Gene set: CPC004 VCAP 24H-chloroxine-10.0
Species: Homo sapiens
Database: Enrichr library LINCS L1000 Chem Pert
Set type: genes differentially expressed after treatment with a drug or compound
Resource: https://clue.io/

Up-regulated or higher (16):
ASGR2 CALU EPAS1 ATP6V0E1 INTS3 EIF1AX SNCA COL11A1 HCG4B EFCAB11 FMO2 RNF19A APOE ZWINT GABRP CAPN6

Down-regulated or lower (11):
NR0B2, PPP2R5D, FKBP4, RC3H2, DICER1, NR0B1, CHRNA5, P4HA2, ZNF839, FKBP1A, ZNRF4
